Organism: Homo sapiens
Source: Enrichr library L1000 Kinase and GPCR Perturbations
Set type: genes differentially expressed after knockdown, knockout, mutation or overexpression of the named gene
Resource: https://clue.io/

Up-regulated or higher (300):
ACADVL, ACOT7, ADGRE1, ADSS2, AIRE, AKAP17A, AKAP5, ALPK1, ALX3, ANGPT4, ANKRD46, ANKRD7, ANO2, AP3B2, APC2, APOBR, APTX, ARF3, ARHGAP22, ARL14, ATG3, ATP10B, ATP2A3, ATP2B3, ATP8B1,
BCL7A, BEST1, BICRAL, BRD7P3, BRDT, BSDC1, BUD31, C2orf68, C3orf36, CACNG3, CCDC33, CCN1, CCN2, CCPG1, CCT8L2, CD22, CD4, CD81, CDA, CDC25A, CEACAM4, CEP131, CES1, CETN1, CINP,
CKMT2, CLN8, CNTN2, COG5, COL9A1, COPS3, CPSF4, CRBN, CREBBP, CRX, CTRL, CYB5B, CYLC2, DAB1, DAP, DDX31, DDX4, DENND4B, DGCR6L, DHX34, DIAPH2-AS1, DMC1, DRC11, DUS4L, DYRK2,
EEF1A1, EIF2AK3, EIF3F, EIF3H, ELP6, EMX1, ERCC8, ERI3, ETV3, FAM106A, FAM90A1, FANCL, FARS2, FGFR2, FLJ11292, FLJ42627, FOXL1, FRAS1, FRMD1, FYCO1, FZD4, GABRB1, GAD2, GJA5, GOLGA6A,
GRIA3, GRIP1, GRM8, GRTP1, HAPLN2, HCG9, HILPDA, HLA-DPA1, HMCES, HMGA1, HRH2, HROB, HS6ST1, HSBP1, IDUA, IFT122, IGKV1-5, IGKV4-1, IKBKB, IL25, INSL6, IQCE, ISG20L2, ITCH, ITGA2,
ITGB7, JADE3, KCNA1, KCNAB1, KCNB1, KCNJ5, KCNJ9, KIF16B, KLF3, KLHL26, KNOP1, KRIT1, KRT12, KRT37, LCN1, LINC00342, LLPH, LMTK2, LOC100131510, LOC100507619, LRP12, LRRC3, LRRC32, MAPK10, MAPK7,
MAPK9, MBTD1, MC3R, MED25, MED4, MIR622, MMP19, MMRN2, MR1, MRM2, MRPS11, MRPS31, MS4A5, MX1, MYO1F, MYO7B, MZF1, NAT9, NCDN, NCK1, NDOR1, NDUFA13, NGRN, NLK, NLRP3,
NR2F6, NR5A1, NRP2, NYX, OAZ1, OR1A2, OR1F2P, OR51E2, OR7A10, OR7C1, OSBPL7, P2RY13, P4HB, PALLD, PBX1, PCDHGA10, PCDHGA8, PDE4C, PDGFRB, PFKFB1, PIK3C2B, PIK3CD, PIP5K1C, PLAC4, POFUT2,
POU3F4, PPIL6, PPP1R13L, PRDM10, PRDM9, PRICKLE3, PRKACG, PRKCH, PRO2964, PRPS1L1, PRY, PSG1, PTCD2, PWAR5, RAD17, RAD54L, RAP1GAP, RBBP9, REM1, RND3, RNF130, RNF17, RPL28, RPL7, RPRD1A,
SBF1, SCAND2P, SCGB2A1, SCN2B, SDHAP1, SGCG, SH3GL2, SH3TC2, SHANK1, SIGLEC8, SIN3B, SLC12A5, SLC34A1, SLC7A2, SLCO1A2, SLIT3, SNIP1, SNRNP70, SOX1, SPIDR, STK10, SUCLG1, SYT12, TAAR3P, TACR2,
TAGLN, TAS2R4, TBR1, TCIRG1, TGFB3, TMED7, TMEM14B, TMEM63A, TMEM8B, TNFRSF4, TNNI3K, TNR, TOR1B, TOX4, TRADD, TRHR, TRIM5, TUBA1A, TUBB7P, TUFM, TULP1, TULP3, UBC, UBE2B, UBQLN4,
UCP1, USP53, UTP14C, UTP25, VAMP1, VIM, VPS13B, VPS50, VPS53, WDR73, WNT1, WSB2, WTAP, YPEL5, ZFHX2, ZNF227, ZNF280D, ZNF335, ZNF446, ZNF500, ZNF652, ZPR1P1, ZSCAN12, ZSCAN32, ZSCAN9

Down-regulated or lower (300):
AAR2, ABCB8, ABRAXAS2, ACACA, ACRV1, ACTN4, ACTR1A, ADAMTSL3, ADCY10, ADCYAP1R1, ADSL, AFF2, AGFG1, AHCTF1, ALDH1B1, AMHR2, ANKRD40, ANKZF1, APBA1, ARAP2, ARL4D, ARMC8, ARSA, ASAP3, ASCC1,
ATAD3A, ATP13A2, ATP5F1E, ATP6AP1, B3GAT3, BMP8B, C11orf68, CA3, CAPG, CAPN15, CASC3, CCL16, CCNF, CD47, CD79A, CDC25C, CDCA4, CDH7, CERS2, CFAP410, CFL1, CHRNA1, CLIP1, CLUL1, CNTNAP2,
COG4, COQ8A, COX17, CRAT, CSF2, CSNK1G1, CTF1, CTNS, CYP2A7P1, CYRIA, CYTH3, DDAH1, DDX23, DDX28, DHDDS, DHTKD1, DLX6, DPF2, DRICH1, DZIP3, EMCN, EML3, ENC1, EPOR, ERAL1,
ERBB2, ERGIC3, EXOC6B, EXOSC9, EZR, FADD, FAM216A, FEZ2, FGB, FGF6, FILIP1L, FOXO1, FSTL1, FURIN, GABRP, GDNF, GLOD4, GNG12, GP5, GPR50, GRM1, GRM6, GSK3A, H2BC13, HAUS5,
HDAC7, HIVEP2, HMGXB3, HSPBP1, IAPP, IDH3B, IGHG1, IL21R, IL22, INSR, ITGA5, JADE1, JMJD1C, JPH2, KCNC2, KCNN2, KDM5B, KIR3DL3, KIRREL1, KLHDC4, KLHL18, KRTAP4-7, KSR1, LAMA3, LAP3,
LBR, LMBR1L, LOC100128640, LOC100507009, LOC100508797, LOC730227, LONP1, LRRC20, LRRC23, LRRC61, LSR, LTC4S, LYPLA2, MAGEB4, MAGOH2P, MAPK8IP3, MCM5, MCRS1, MDFI, MED31, MEOX2, METTL25B, MGAT5, MOGAT2, MPIG6B,
MPZ, MRPL20, MRPS22, MSN, MST1L, MUS81, MYL9, N4BP3, NACA2, NCLN, NDUFAB1, NDUFAF5, NDUFAF7, NDUFB4, NELFCD, NENF, NEO1, NHP2, NLGN4Y, NME1, NOL9, NOP14-AS1, NSUN6, NTN3, NUDC,
NUP93, NXN, OTUD4, P2RY10, PADI3, PAOX, PBX2, PCBP4, PDLIM7, PFDN1, PFN1, PIK3R4, PKD1L1-AS1, PLA2G3, PLK4, PPA2, PPM1A, PPM1F, PPP1R11, PPP1R3A, PRAF2, PRDM13, PRDM5, PRKAA1, PRKAA2,
PRKAB1, PRKD2, PRKY, PROCR, PRPF18, PRPF39, PSME4, PTGDR2, PYGL, RAF1, RAPGEF2, RAVER2, RCC1L, RCL1, RDH8, RECQL4, REEP2, RFC2, RFC5, RHOT2, RIF1, RNF123, ROM1, RPIA, RPL19,
RPL23A, RPL30, RPL32, RPL34, RPL36A, RPL7A, RPLP1, RPS10, RPS13, RPS15A, RPS23, RPS24, RPS27, RPS4Y1, RRAGA, RRH, SACK1E, SATB1, SCAF4, SCLY, SEC22A, SEPHS1, SERPINA4, SGCB, SHPK,
SINHCAF, SLC12A4, SLC19A1, SLC27A5, SLC33A1, SLC35B1, SLC52A2, SLC5A4, SLC6A2, SLC6A5, SLCO1B1, SLTM, SMO, SNAPC2, SPRR2C, SRF, SSNA1, STK25, STXBP2, SYN2, TCF12, TCF3, TIMM9, TLK1, TLL2,
TMEM147, TMX1, TPT1, TRAPPC14, TRAPPC3, TRAV8-3, TRDN, TRIAP1, TRPV2, TSPAN5, TTTY14, TUBB6, UBIAD1, ULBP2, UNC93A, UQCC1, UTY, VEZT, WBP1L, WWTR1, YBX3, ZDHHC24, ZIC4, ZNF197, ZNF205

Gene list: FZD1 knockdown 96h HA1E
